# valproic acid_homo sapiens_gpl96_gds1050

Organism: Homo sapiens
Source: Harmonizome dataset GEO Signatures of Differentially Expressed Genes for Small Molecules
Set type: small molecule perturbation
Association: gene-small molecule associations by differential expression of gene following small molecule perturbation
Measurement: gene expression by microarray

Increased expression (1584):
NME1, ANAPC15, ARMC9, BCORL1, MGLL, FKBP4, ABI1, LSM2, GREM1, DNAJC16, KLRK1, TMEM165, PSMD1, PSG6, PPP1CB, FBN1, MLH3, PIGR, ATP8B1, SYNGR1, RAB14, DESI2, ARL6IP5, NFE2L3, WAS,
ANPEP, MDH1, RSL24D1, DDR1, SEC23B, TSPAN31, FTL, TXNRD1, SEC14L1, MT1HL1, LAPTM4A, KIF5C, RPS14P3, EIF5B, CDKN1B, RPL7A, TIMM8B, SCARB2, UBE2B, TBPL1, IFITM2, CHAF1A, PPP1R7, KRT38, VWA5A,
FAHD2A, PRSS3P2, EXOSC9, DRC9, NDUFC2, GPATCH8, PPARD, RNGTT, SELENOP, TCL1A, TMEM14A, KLF5, LRRC17, AKAP13, HFE, CCNB1IP1, MSX1, NOMO3, EIF5, LAMA2, HSP90AA1, HLA-F-AS1, PRKCA, CNIH4, VDAC3,
PRRC2C, ANXA2P2, CALM1, DMWD, RECQL5, SULT1E1, ADIPOR1, IFNGR1, ABI2, TTC3, SF3B1, PRSS3, HMGB1, ITGA7, APBB2, MRFAP1L1, GLT8D1, MAN2A2, RPS24, CNP, RBL2, SERPINB9, RDX, CALM2, PRSS23,
PPA2, UFD1, SLC23A2, RPS25, TFPI2, ANP32B, RPL13, MICA, PSPH, GMPR, SLC4A1AP, RPL31, CNIH1, PBX3, CCDC28B, EDF1, MLEC, KIR2DL5A, RHOBTB3, CCN4, PKNOX2, NDUFA3, PLA2G4B, CAV2, MAP3K3,
KPNA2, PAPSS1, CA12, RAD1, MMP24, KLHL25, SOX21, CHRNA6, CHMP2B, VPS13D, CLTA, SSR2, RPS13, EIF3L, DAD1, ATG3, SPTBN1, FBN2, RPL14, MPZL1, ACOT13, METAP1, NOTCH3, RPL5, STC2,
SNN, NDUFS4, DIAPH1, NBPF10, RPS16, ACAA1, KCNMB4, ATP1B1, UROD, PGK1, LMBRD1, RHEB, SF3B5, KCNC3, RPS3A, KDELR2, ZNF236, TMED2, HMGN3, ALCAM, ZBTB16, RAB6B, TWF1, CD63, P3H1,
UBR7, FZD6, RAB11A, POLR2C, BMERB1, SUCLG1, TMEM123, RPL9, DDIT3, TOMM20, GLOD4, MARS1, MGMT, MYLK, PID1, GLTP, EDAR, CYB5A, TMBIM6, RPL22, NRBF2, TCAF1, PLA2G10, GULP1, XRCC2,
RPL26, CREG1, SSBP1, NDRG3, RPL11, RAB9A, CBX6, MTDH, PRDX2, SRPK1, SRD5A1, TMEM223, TASOR2, POP5, PBXIP1, PDLIM1, MYL12B, ECI2, C6orf62, GDE1, OCRL, RPS4X, PSMA2, H3P6, ACTR2,
ARL1, MRC2, IGFBP7, NDUFA2, GABARAP, GNS, TXN, UCHL1, RAC1, NRIP3, GSTO1, GPR4, AP1S2, PTGS1, SLC11A1, ACTB, GNPAT, PMP22, HSD17B10, LDLR, RPS8, CES3, SV2A, UBA52, PIK3R1,
SDC2, SOX4, SELENOW, GMFB, CYP3A4, ANGEL1, CLN5, TSPAN6, EFS, ADSL, CMC2, ACSL6, CLEC11A, COX7A2L, PREP, MRPS12, BDNF, ADCY9, TSPYL4, GNG4, EFR3A, KIAA0894, TIMM9, UBE2D4, EIF3K,
FNTA, RPS27, CDIPT, UBE4A, F2RL1, MYG1, FBXO42, BMAL1, ADIPOR2, TJP1, EIF2B2, COX7A2, RPS26, ATP6V0A1, GLRX3, PTP4A1, H2AZ1, SFRP1, MCFD2, OS9, HAX1, NDUFAF3, RAB29, SEPTIN2, RPL13AP5,
PICALM, BABAM2, RPLP1, RPS20, SCPEP1, PADI2, ACSL1, VIM, LOC100287275, RTCB, EXT2, PLAGL1, VPS41, FGFR1, GPR153, NACA, RBMX2, CACNG4, MBD2, RCAN1, METTL5, ATP6V0B, GABARAPL1, NEU1, PARL,
KIF2A, RPS11, STX18, FOXO1, SAP18, RAP1A, SNU13, CHN1, PCOLCE, MRPL42, ATP5F1C, RBP1, SSR1, ANXA7, RPL24, B2M, DDA1, NUBP2, GSTM3, CASP4, DDX42, DECR1, RAB33B, BICD1, TIMM23,
MRPL22, SPTSSA, ZNF274, RPLP0, IL6ST, UQCR10, PRPH, METAP2, SNURF, C11orf58, PPIE, VPS26A, RPL41, IGHV3-48, RPL35A, PIH1D1, FEZ2, BZW1, ZNF665, SRGN, RUVBL1, TTC1, FDPS, ARL3, PRAMEF12,
FKBP1A, LAMTOR2, ASNS, STUM, PARP6, TNPO1, TAF6L, BEX4, PFDN4, ABCD4, MYDGF, PCK2, ITM2B, FGA, RAD23B, HDAC2, RGS4, SLC25A5, RPLP0P6, CCN2, PNN, IPO13, G3BP2, DTX2P1-UPK3BP1-PMS2P11, GASK1B,
HNRNPA0, WASHC4, PREPL, ATP6V1D, TMEM230, TSPYL1, WRAP53, TRIO, PGPEP1, GSTA1, PRAF2, PMVK, TMED7, FUT2, TRAPPC2, GSTM5, DAAM2, PREB, ACTG1, NUAK1, CYCS, FAH, PARP2, RHOA, RPL4,
NFIC, NMRK1, MEGF9, AMMECR1, RPL28, MDK, MT1H, EDN1, TSPAN13, TAF9, EIF3E, CALU, RNF24, PSMB9, RAB31, MRPL13, IL10RB, TCEAL1, CEACAM21, SLC16A2, SAP130, OR2F1, HIGD1A, EMC7, STAT3,
DAO, GART, GOLGA2, MYOC, TXN2, FH, RPL37, APOD, RNF41, OXA1L, DR1, ABCC4, DARS1, LITAF, IDS, ATP5ME, SVIL, GATA3, GATA2, CRTAP, FHL2, TPGS2, ADGRL1, PRSS2, TGFA,
PPIG, CHGB, SNX1, DCHS1, PSME1, SDHAP1, PRELP, GLUD2, STC1, SLC38A1, PRAMEF11, EPRS1, GAPDH, LUC7L3, NREP, HLA-E, IFI30, R3HDM1, SEC24D, FKBP3, MRPL17, MRPS11, TGOLN2, TP53TG1, OPA1,
ASAH1, ATP7A, CDK6, HMGN4, BASP1, BEX1, VPS35, AVPR1B, BMP1, ARNT2, DCN, TINAGL1, EGR1, RING1, ZNF721, ADK, CCT3, PRKAG1, SLC25A16, RGS10, ADD3, MPV17, PDE4C, H6PD, LAPTM4B,
RPL32, PFDN5, CCPG1, PLEK2, SULT1A1, GADD45GIP1, CIB1, PHLDA1, CKS2, RPL10, AHCYL1, PLP1, SEMA5A, ETHE1, KDELR3, TRIP13, AK2, ADAM12, MAP1A, PTGER2, TPT1, GLIPR1, PLA2G6, ATP6V0C, NDFIP1,
NOP10, HSD17B3, LAT2, RARG, ANXA2P3, FAM32A, SDHB, GNG11, C5orf15, DNAJA1, DHRS1, HIF1A, COMMD9, ENAH, MTREX, SRR, RNF115, C1orf115, TBL2, CD164, DIAPH2, SLC7A11, TRIB1, DNAJB4, ARL5A,
MAD2L1BP, TGM2, CALD1, EFCAB14, PSMB4, COL15A1, RALB, BTN2A1, SYNJ2BP, CHD4, PSMB8, SP110, OASL, LGALS1, ANKRD10, GLRB, LARP1, EIF4G2, ZNF85, BTN3A1, XAF1, RCN2, KTN1, MUC5AC, USP34,
XPNPEP1, CFAP20, HIKESHI, TAP1, CYP2A6, THNSL2, PXDN, NOL7, SNHG32, GLG1, THG1L, ELMO2, AGA, ANXA2, AHCYL2, HTR2B, AKR1C2, LRRC40, NDUFA10, TPM1, RPS29, RAB13, RPS28, COX6A1, SLC25A12,
TMEM135, SPARC, PDE6A, UBE2L6, CIRBP, IGKC, CPNE3, NEFH, RHOF, ELOA, SYNPO, ATP10B, F11R, NDUFA6, APP, DNAH3, GYG2, NDUFS6, CPT1A, SERPINE2, MLXIP, CTSL, DYNLRB1, RNASE1, METTL17,
PAMR1, TCTN3, BLVRA, SPOCK1, STX12, ATP6V1F, POLR1D, TIGAR, ZNHIT1, PTN, RPL15, SNF8, PNPLA4, CAPZA2, SCAMP1, RPS9, RB1, UBN1, CDC123, ADCY1, CCND2, FAM234B, NUP88, PALLD, SERP1,
NCKAP1L, ETFB, GLA, CPA2, RAB5A, MAPRE2, PHB2, TRAK1, PDPK1, XKR8, DSG2, PPP1CC, SNRPD1, RAB38, SEC62, MBNL1, UBE2A, PSMD11, ARHGDIG, ATP5F1E, GSG1, SNCA, CIAO2B, RRP12, ARR3,
XPOT, OGFOD1, HLA-DRB1, SAT1, INHBA, NMB, TNNT1, ACTC1, APOC4, SKP1, EID1, CHMP5, PCNP, GP2, TRAM2, ESD, ALOX5AP, SH2B3, AP3S2, THBS1, BHMT, ASF1A, TMEM74B, CPE, KCNH2,
PROCR, ELOVL1, ACKR2, HEG1, CNPY2, MAP1LC3B, CD47, ANO10, HINT1, CITED2, NEK7, CKLF, CES2, SIRT2, DNAJC7, HLA-DRB6, MICU1, MUL1, PHLDA2, GLRA2, DYNLT1, CHRM4, RBM26, RPS7, ATP5MC3,
PNP, UTP11, RPS3, ATP2A2, PLS3, CLDN6, MAPKAPK3, COXFA4, GMPR2, FN1, DYNLL1, MINDY3, IGFBP5, RCBTB1, RPS10P7, DSCAM, SCG5, IFNA17, ADAMTS5, SCNM1, RIOK3, STOM, MIEF1, DPH5, PGF,
LDHB, COL1A2, MR1, SLC17A5, IFITM1, NDUFB8, H4C3, PSMB7, MFF, LDAH, DSTN, UGP2, LPP, FMOD, MYH10, CXCL12, FN3KRP, PNO1, NID1, FCGR2C, EIF3I, STX8, ZMYND8, ZNHIT3, UBBP2,
SEC22B, BLVRB, KCNN4, PCSK1N, TCF7, MAGEH1, THY1, OAZ1, WDR11, BCAN, COX6B1, CRYL1, KCNMA1, SLC25A3, H2AC25, SLC25A4, IRF4, SET, PRNP, RPL23, FAF2, VDAC1, SERPINB6, PDIA6, BUB3,
FLRT2, TSC22D1, OAZ2, PNMA2, SERINC1, ATP6V1G1, PSME2, SEMA3C, ATP5PF, ZKSCAN5, LSM5, RPL12, DNAJA4, SPX, APEX1, TFB1M, TF, RPL27A, ACTR1A, SEC63, NME1-NME2, NTAN1, PCGF2, EDIL3, PEX3,
ARHGDIB, CDC5L, LAMB1, USP10, NPEPPS, GLT8D2, HEPH, RBFOX2, NSG1, SH3BGRL3, UBL5, EIF1, ALDH3B1, PSD3, MCTS1, SERPINF1, SGSM2, SRP72, PART1, F13A1, PCYOX1, SULT1A4, OAT, MCUB, CAP1,
BTF3, EI24, AARSD1, SMARCC2, PPP3CA, LOC440434, SCAF11, PEA15, GNG3, GPX3, N4BP1, TRIM14, MYO15B, CCNG1, PRPS1, DSG3, COX6C, KHDRBS1, CSTA, IFI16, SDF2, TSNAX, CPM, TXNIP, HIP1R,
ME1, YME1L1, HNRNPA1P27, NDUFA13, LARP6, IGF2R, KLRG1, ACBD3, NOD1, OMG, MORF4, PDE6D, CRYBB2P1, ATP6V0E2, LOC100093631, GM2A, HNRNPC, ATP5MC2, HSD17B4, TRAK2, PWP1, RIMS3, ZNF589, MLLT11, IL1RN,
F10, SEL1L, PNMA8A, FBLN2, PLAAT3, HSPA13, WNT5A, GABARAPL2, PDHA1, TGFBI, CLU, DEGS1, SKIC8, ARPC3, AZIN1, DOLPP1, HSPA8, STK38L, ARCN1, TMEM132A, TRMT5, PPP1R2, CDC50A, PAX8, RNF10,
RAB15, RPLP2, PRKACA, VCL, APOBEC3C, EPS15, FAM8A1, YLPM1, NRIP1, NRP1, PGAP3, CHST10, LY96, TRIM2, CCDC68, ATP13A3, RTN4, MPP3, FIG4, TALDO1, PGRMC1, TSPAN5, GTPBP3, UQCRQ, C1orf54,
TOB2, LIPA, H2AZ2, SYT11, COASY, EIF4E2, ATG12, PSG4, GIT1, LEPROTL1, PSMB1, SEC31B, RPL13A, SRP14, NUPR1, USP5, LAMTOR5, CD302, PSMB5, GLO1, CPSF4, ALDH6A1, MICB, RPS17, ZFAND6,
PLPP2, PRDX1, HDAC1, CTBS, ASPH, IGBP1, DCTN5, ST7, SCG2, DYNLT3, ACOT9, COL4A5, PCMT1, RPL27, KMT2A, SSR4, DGKA, COL5A1, TMA7, ATP1A1, GABRG2, P4HA2, PAPOLA, NAP1L1, STAU1,
RPN2, SDHC, SAA4, CANX, CCT2, IFT27, TM2D1, ZMYM6, CHRNB1, BBS9, DKK3, GTF2H3, GLI3, PCYOX1L, ARPC2, SYPL1, PDCD10, TMEM14B, RPS19, SLC35E1, ZNF32, PSMA7, FMO2, RPS12, SLC26A2,
AKAP17A, FKBP1B, SELENOF, TMEM126B, CD40, TM4SF1, AKT3, ATF4, FSCN3, PMPCA, LOC728026, PSG3, SNX27, CKAP4, SLC39A6, CYP4A11, CSRP2, AGAP4, SRPX, COPS6, BRD8, RAB7A, TMEM176A, HOXC10, ADI1,
RAB1A, HADHA, PRKCQ, NDN, EFEMP1, GPRIN2, PTMA, NCAM1, SSBP2, RAP1B, UBL3, PAX6, TNPO3, FARS2, ZC3H15, YTHDF1, INO80D, FAT1, TAF11, RPS27A, TFPI, TMED9, CDH2, JMJD6, MVK,
SUB1, CDK16, TBCD, MAGT1, IFT122, HADH, TACC1, FAM76A, RPP30, RSU1, MYL6, MED27, SDHA, VAV1, MRPL24, RPL18AP3, ABCC5, RPL18, EEF1A1, RBM3, DDX11, METTL9, TSC22D3, TLE2, SDCBP,
EIF1B, AMPD3, RPL6, NOTCH2, UQCR11, VKORC1, ID2, UBE2N, UQCRB, ZNF217, SON, HAUS2, ETF1, COL5A2, THBD, SFRP4, HOXD1, FBXO2, SPN, SYS1-DBNDD2, NCOA1, SPRR2B, ATP5IF1, RPS21, RRS1,
PAM, CROT, C8ORF60, COQ10B, HLA-DRB5, TOR1A, IPO7, SERPINA3, ATP5PB, RNASE4, NFYB, CACYBP, CCNC, ITGAV, ILF2, OSER1, ITM2C, SULT1A2, RHAG, DHRS4L2, NPTX2, SNRPD2, PFN2, LLGL1, RTN2,
RPL3, HCFC1R1, MRPS15, FBXO41, HACD3, TM9SF2, MSRB2, MT2A, VDAC2, TMEM140, EIF4G1, FRMD1, ATP1B3, CTSB, POLR2K, UBXN4, ACAN, HOXB5, EIF3F, IFI27, CTSE, SIGLEC6, SNX3, SERPINA5, TPP1,
PDE1A, GABRB2, KCNJ15, GCSHP5, GGCT, RPL21, IDE, DIRAS3, DLD, IFITM3, NPM1, XBP1, POTEKP, COX7C, COLEC11, MLPH, SEC23A, IGF2BP2, MAFG, PSMC1, TM9SF3, FANCE, EHD3, HLA-G, COPB2,
SNX2, HLA-DPA1, ERG28, ADM, SLC49A3, RGS19, SEC11A, ADAM9, ITGB1, PDGFRL, PI4K2A, PIAS1, ASMTL, SMARCA2, TIPARP, CEMIP, FAM120A, NBL1, DESI1, H4C4, CIAPIN1, PPIL2, XPC, WSB1, RPS18,
MMS19, EVI5, NEDD4, PTEN, SUMO2, RPL36A, ANKFY1, NCR2, AQP1, ARHGAP1, GGPS1, RPL7, PPP1R10, NAPA, MACROH2A1, MORF4L1, MLF1, HSP90B1, ISCA1, BCLAF1, COPS3, VCAN, ADD2, NDRG4, TSEN34,
PURA, DDOST, AKR1B1, PBX1, MAGED2, UBB, DCTN3, DAG1, ACP1, POLR1C, TRMT112, MPP2, F2R, RPL8, CPD, PIGC, BAG1, NNMT, ANP32A, TMED10, CFHR1, GDF15, PRPS2, PRKACB, TMEM243,
EIF3M, FBXW12, TCF4, UBE2L3, CD74, HNRNPD, CRABP2, TRAM1, PAPPA, ETFA, PMS2P1, SLN, RPL23A, MAT2A, SUMO1, BNIP3L, SIX2, MBOAT7, SLC25A20, HADHB, PTP4A2, WWOX, XDH, GRPR, C4orf46,
RANBP9, LANCL1, EIF6, HEXA, SNRNP27, COA1, CISD1, PPT1, TNPO2, SART3, KIAA0513, HSPE1, CDH13, ATP6V1G2, OGT, SLC25A36, CPS1, NUDT9, MYL4, NPTN, ATP5MG, RNF5, GRIA4, RECQL, BTG1,
CD59, IGF1, ZNF576, LAMP1, NAA50, PDGFRA, MADCAM1, SNRPC, SYNGR3, PVR, CD44, MT1G, UBE2D3, VEGFA, TMEM208, MAP4, EIF3H, HSD17B12, CELSR3, EXTL3, IL23A, BTNL3, CDK5, OLA1, COQ9,
FXYD3, THYN1, CRYAB, RPS23, GOT2, PTX3, COX4I1, PRKAR1A, ATRAID, NIT1, SERF2, TAX1BP1, MT1E, YWHAB, COL6A3, N4BP2L1, MYO10, GNG10, NDUFB6, C1D, PANK3, SH3BGRL, USP29, INHBE, PDCD4,
LDHA, MT1X, MGP, RPS15, DDX21, CLDND1, BTN3A2, MRPL33, MED13L, YWHAQ, UQCRH, HBB, ITGB5, PTGIS, TUBB2B, PSMA6, NAA35, HLA-DMA, KLF7, TRAPPC3, MED21, CCDC28A, ANG, CYTL1, PHF20,
CAMLG, VAMP7, HSP90AB1, DHRS7, TRAPPC4, EIF4A2, BST2, GSTA4, HNRNPA1, SMNDC1, KIF3B, PIGF, TMEM106C, FXYD6, MFAP2, CLEC2B, SS18L2, KRT10, WDR48, RPA3, USO1, LINC00663, SCRG1, MRPL18, RABGGTB,
EPB41L2, TBCA, SERPINE1, CAPZB, RPL29, RAE1, PARP16, CUX1, RBCK1, RHOQ, CADM3, MYO6, COPS8, BTD, LOC100507424, KHSRP, GSTM4, LARS1, YIPF5, ESPL1, RPS6, ZNF263, NPC2, PPA1, TRIM44,
GABRA4, TPRKB, CAV1, TMT1A, LTA4H, NEDD8, SLC12A8, COQ3, NCBP2, M6PR, PPP2CB, NPM3, IFRD1, GET1, RPS15A, ATP6V0E1, STK17A, EMP2, DRD2, RBBP4, TOB1, AK1, HEXB, OLFM1, PRB1,
NDUFA9, EMP1, PTPN18, MPC1, RNF114, EPOR, PRCP, FSTL4, WARS1, PABPC3, ATP5MJ, SNHG17, ZCCHC24, MARCKS, SUV39H1, ZNF106, LOC728825, SMYD3, DNAJC12, CHPT1, VAMP3, FDFT1, SPAG9, ZNF160, EIF1AX,
GABRR2, POM121L2, ERH, PLEKHA1, SGCE, ELOB, GABRQ, CTBP2, RMDN3, FLI1, CTCFL, FEZ1, DLG3, COX7B, PERP, RPL36AL, ATP6AP2, RAN, RPRD1A, EEF1A1P9, DENR, KDM4A, PLAT, MMUT, CLK3,
DAP, LGALS3, ARF4, WNT6, H3-3B, DTX4, MTMR9, SELENOT, PIEZO2, GHITM, NDUFA5, IQGAP1, RDH11, TRIM29, RPSA, MT1F, PGRMC2, PRDX4, LAMP2, RBPJ, PIP4K2B, CDK5RAP2, HSD11B1, TMSB4XP8, NDUFB3,
POLR2B, ATP5F1A, GLS, PLCD1, LEPROT, HLA-DPB1, RANBP2, PLAUR, SECTM1

Study: GDS1050
Link: http://www.ncbi.nlm.nih.gov/geo/query/acc.cgi?acc=GDS1050
